Organism: Homo sapiens
Source: Harmonizome dataset Tahoe Therapeutics Tahoe 100M Perturbation Atlas
Set type: drug perturbation
Association: gene-drug perturbation associations by differential expression of gene following drug perturbation
Measurement: gene expression by RNA-seq

Increased expression (100):
FNDC3B ZSWIM6 MACF1 HMGA2 INTS6 HSP90B1 ITGA2 SLC38A2 HIVEP2 BIRC3 POTEF AGAP1 FMNL2 PALM2AKAP2 ENO1 HSP90AB1 MAP4K4 EGFR MBNL1 NFAT5 CRIM1 LMO7 HERC4 DST GAPDH
AKAP12 CD44 SMURF2 SLC4A7 DCBLD2 HNRNPC SQSTM1 PKM ELOF1 ANGPTL4 ATXN1 BICD1 JAK1 RUNX1 SVIL LOC102724023 LPP RTN4 APLP2 GLS2 TOP1 RALY KCNMA1 DOCK4 NPAS2
ERBIN STARD13 ZNF638 ANXA1 PPFIBP1 FRMD6 RIGI TRA2A IMMP2L PLOD2 UTRN DTNA RASAL2 CLIC4 AHNAK TRIM44 ACAP2 ESYT2 NLK BBX ASAP2 CSNK1A1 EXT1 ABL2 USP3
ERO1A SH3KBP1 SEC31A IL6ST CEMIP2 PPP6R3 SHPRH TRAM2 CD55 PITPNB ASPH SMAD3 ITGA6 ACTN1 CTNNAL1 ABTB2 TIPARP N4BP2L2 NUFIP2 CTNNA1 HSP90AA1 SYNGAP1 EPAS1 RHOBTB3 KMT2C

Decreased expression (100):
- TMSB10 (thymosin beta 10)
- DSCAM (DS cell adhesion molecule)
- OSMR (oncostatin M receptor)
- PTMA (prothymosin alpha)
- TAS2R14 (taste 2 receptor member 14)
- RPL35A (ribosomal protein L35a)
- DNER (delta/notch like EGF repeat containing)
- MATR3 (matrin 3)
- ZNF292 (zinc finger protein 292)
- SMYD3 (SET and MYND domain containing 3)
- RBM39 (RNA binding motif protein 39)
- LOC112694756 (uncharaterized LOC112694756)
- TGFBR2 (transforming growth factor beta receptor 2)
- EIF1 (eukaryotic translation initiation factor 1)
- SEMA4B (semaphorin 4B)
- SREK1 (splicing regulatory glutamic acid and lysine rich protein 1)
- TCERG1 (transcription elongation regulator 1)
- TAF1D (TATA-box binding protein associated factor, RNA polymerase I subunit D)
- STAT1 (signal transducer and activator of transcription 1)
- NEDD4 (NEDD4 E3 ubiquitin protein ligase)
- BIRC6 (baculoviral IAP repeat containing 6)
- ACER3 (alkaline ceramidase 3)
- PPFIA1 (PPFI scaffold protein A1)
- BCKDHB (branched chain keto acid dehydrogenase E1 subunit beta)
- MAP3K5 (mitogen-activated protein kinase kinase kinase 5)
- KIAA1328 (KIAA1328)
- ITGB1 (integrin subunit beta 1)
- CEP290 (centrosomal protein 290)
- RPL30 (ribosomal protein L30)
- FAF2 (Fas associated factor family member 2)
- HLA-C (major histocompatibility complex, class I, C)
- RPL34 (ribosomal protein L34)
- PHLDB2 (pleckstrin homology like domain family B member 2)
- NAMPT (nicotinamide phosphoribosyltransferase)
- CIRSR (corepressor of RBPJ and splicing regulator)
- HILPDA (hypoxia inducible lipid droplet associated)
- XPO1 (exportin 1)
- FBXL2 (F-box and leucine rich repeat protein 2)
- ANKRD28 (ankyrin repeat domain 28)
- TPM4 (tropomyosin 4)
- PRPF40A (pre-mRNA processing factor 40A)
- VPS13A (vacuolar protein sorting 13 homolog A)
- RBM25 (RNA binding motif protein 25)
- CENPF (centromere protein F)
- CBFA2T2 (CBFA2/RUNX1 partner transcriptional co-repressor 2)
- MBD5 (methyl-CpG binding domain protein 5)
- TAF15 (TATA-box binding protein associated factor 15)
- RPL23 (ribosomal protein L23)
- PPP2CA (protein phosphatase 2 catalytic subunit alpha)
- LRRFIP2 (LRR binding FLII interacting protein 2)
- PHF3 (PHD finger protein 3)
- BSG (basigin (Ok blood group))
- RPS27A (ribosomal protein S27a)
- UQCC1 (ubiquinol-cytochrome c reductase complex assembly factor 1)
- CEP95 (centrosomal protein 95)
- NOP58 (NOP58 ribonucleoprotein)
- DERA (deoxyribose-phosphate aldolase)
- TRPC4AP (transient receptor potential cation channel subfamily C member 4 associated protein)
- FAM193A (family with sequence similarity 193 member A)
- SCAF11 (SR-related CTD associated factor 11)
- ANKRD12 (ankyrin repeat domain 12)
- APPBP2 (amyloid beta precursor protein binding protein 2)
- NALCN (sodium leak channel, non-selective)
- EEF2 (eukaryotic translation elongation factor 2)
- RPL37 (ribosomal protein L37)
- RPL12 (ribosomal protein L12)
- SENP5 (SUMO specific peptidase 5)
- STRN3 (striatin 3)
- IGFBP3 (insulin like growth factor binding protein 3)
- ZBTB44 (zinc finger and BTB domain containing 44)
- CDK5RAP1 (CDK5RAP1 mitochondrial tRNA methylthiotransferase)
- RPS20 (ribosomal protein S20)
- RPLP1 (ribosomal protein lateral stalk subunit P1)
- SEPTIN2 (septin 2)
- ARHGEF12 (Rho guanine nucleotide exchange factor 12)
- HNRNPH1 (heterogeneous nuclear ribonucleoprotein H1)
- NFKBIZ (NFKB inhibitor zeta)
- SEC63 (SEC63 protein translocation regulator)
- HJURP (Holliday junction recognition protein)
- YARS1 (tyrosyl-tRNA synthetase 1)
- VIM (vimentin)
- KLF7 (KLF transcription factor 7)
- RPL4 (ribosomal protein L4)
- KMT2A (lysine methyltransferase 2A)
- SF3B1 (splicing factor 3b subunit 1)
- GLCCI1 (glucocorticoid induced 1)
- ZCCHC7 (zinc finger CCHC-type containing 7)
- RPL31 (ribosomal protein L31)
- KIAA1958 (KIAA1958)
- RPL35 (ribosomal protein L35)
- MARK3 (microtubule affinity regulating kinase 3)
- ELP2 (elongator acetyltransferase complex subunit 2)
- SETD5 (SET domain containing 5)
- CEP57L1 (centrosomal protein 57 like 1)
- TTC3 (tetratricopeptide repeat domain 3)
- HDLBP (high density lipoprotein binding protein)
- REST (RE1 silencing transcription factor)
- HMMR (hyaluronan mediated motility receptor)
- PRKD1 (protein kinase D1)
- NUP98 (nucleoporin 98 and 96 precursor)

Gene set: Gemfibrozil_SW 1271
Gemfibrozil perturbation in SW 1271 cell line (Tahoe Therapeutics)
